Set: CPC006 HEPG2 6H-15-deoxy-?12,14-prostaglandin j2-10.0
Species: Homo sapiens
Database: Enrichr library LINCS L1000 Chem Pert
Set type: genes differentially expressed after treatment with a drug or compound
Resource: https://clue.io/

Up-regulated or higher (53):
ABCA2, ADH5, AKAP9, ALDOB, AMIGO2, AMT, AMZ2, ANKRD12, ATP2B2, B3GALT1, BCL6, BNC2, BTN3A3, C11ORF48, CASKIN2, CAT, CD81, CDHR1, CEACAM5, CLN3, DAPK1, DICER1, DTL, DYNC2LI1, EIF3M,
EP300, ERGIC3, ERLIN1, ETHE1, FBXO24, HEBP1, HLTF, HSP90B1, HSPH1, IFT122, IGHM, IVD, KHSRP, LOXL1, MELK, NR0B1, NR0B2, PHGDH, PMM2, PTK2B, RITA1, SH3BP5, SYNGR3, TCTN3, TFDP2,
TMEM258, TOMM70, ZXDB

Down-regulated or lower (45):
- ADAMTS8 (ADAM metallopeptidase with thrombospondin type 1 motif 8)
- ADCK2 (aarF domain containing kinase 2)
- ADK (adenosine kinase)
- AMOT (angiomotin)
- ARHGAP33 (Rho GTPase activating protein 33)
- ASMT (acetylserotonin O-methyltransferase)
- ATP2B1 (ATPase plasma membrane Ca2+ transporting 1)
- ATXN2L (ataxin 2 like)
- BAHCC1 (BAH domain and coiled-coil containing 1)
- BAHD1 (bromo adjacent homology domain containing 1)
- BEND5 (BEN domain containing 5)
- CACNB1 (calcium voltage-gated channel auxiliary subunit beta 1)
- CARMIL1 (capping protein regulator and myosin 1 linker 1)
- CD24 (CD24 molecule)
- CDH2 (cadherin 2)
- CDK10 (cyclin dependent kinase 10)
- CPN2 (carboxypeptidase N subunit 2)
- CRYBB1 (crystallin beta B1)
- CTTN (cortactin)
- DHX38 (DEAH-box helicase 38)
- DPT (dermatopontin)
- ECEL1 (endothelin converting enzyme like 1)
- EPB41L1 (erythrocyte membrane protein band 4.1 like 1)
- EYA2 (EYA transcriptional coactivator and phosphatase 2)
- FGA (fibrinogen alpha chain)
- FH (fumarate hydratase)
- FZR1 (fizzy and cell division cycle 20 related 1)
- GAL (galanin and GMAP prepropeptide)
- HBB (hemoglobin subunit beta)
- HEATR1 (HEAT repeat containing 1)
- HLA-DMA (major histocompatibility complex, class II, DM alpha)
- IFT74 (intraflagellar transport 74)
- IL1R1 (interleukin 1 receptor type 1)
- KIF14 (kinesin family member 14)
- L1CAM (L1 cell adhesion molecule)
- LINC01565 (long independently transcribed non-coding RNA 1565)
- LPGAT1 (lysophosphatidylglycerol acyltransferase 1)
- LRP3 (LDL receptor related protein 3)
- OTUB1 (OTU deubiquitinase, ubiquitin aldehyde binding 1)
- PMEPA1 (prostate transmembrane protein, androgen induced 1)
- PPP2R5D (protein phosphatase 2 regulatory subunit B'delta)
- PRAF2 (PRA1 domain family member 2)
- SOX11 (SRY-box transcription factor 11)
- TSPAN4 (tetraspanin 4)
- URI1 (URI1 prefoldin like chaperone)
